# icSARA deltaORF6_30Hour_23365422_GSE33267

Organism: Homo sapiens
Source: Harmonizome dataset GEO Signatures of Differentially Expressed Genes for Viral Infections
Set type: virus perturbation
Association: gene-virus associations by differential expression of gene following viral infection
Measurement: gene expression by microarray

Increased expression (300):
CCDC166, HOXC10, LRRC52, POLR2F, OR2M4, SELENOI, MYO5B, FLRT3, THAP3, TSGA13, HOXB5, HSD17B10, DHX8, ZNF134, RHEBL1, LOC338963, IFT172, NECAP2, LINC02897, EFCAB11, STAMBPL1, PTX3, HOXA2, KCNIP2, SCNN1D,
TRIM25, STARD4, NHLRC1, PRR11, ANKRD23, RPS6KB1, KBTBD6, MFSD8, SPON1, MRPL47, TNFSF14, THBS1, MAPK10, KLF4, BCAR1, IFNAR2, ABHD14B, XAF1, SCAF8, HEMGN, NOX4, ART3, GPR61, C2orf81, CFAP300,
ATP2B4, BDKRB1, ANKLE1, TBPL1, SLC16A9, STX17, PHTF2, BACE1, IRX2, FCF1, DCAF17, FAAH2, SLC4A4, EWSAT1, SMU1, CCDC102A, RUSF1, MAP3K15, RPA2, RIOK3, FAM193A, CLCA1, ABCA5, NTM, ADORA3,
LOC286071, ZNF660, HSH2D, ZC3H15, B3GALNT2, TJP3, ASH1L-AS1, FMNL2, ANKRD40, MARCHF3, MIDEAS, PGC, IFIT3, OSGIN1, PSD, SLC45A3, LGI4, COPB2, ELAC2, ANO3, ORC6, PROM2, ZNF19, ZNF564, PSMA8,
RHOD, DONSON, RUVBL2, HLA-DPA1, TJAP1, ALAS2, VIP, PEX5L, UCHL1, KRT31, OSBPL11, THY1, TRAF7, DNAH17, TMEM109, PGA3, PVRIG, IFFO1, SLC7A3, KCNIP3, SSTR3, BMP2, PRMT2, AP2B1, SAR1B,
GAFA1, PRKAB1, LPAR3, TMX1, NLRP12, ITIH4, OR11L1, COL7A1, ZNF222, TMEM42, GPATCH3, UBXN8, SIRT3, C1orf105, HOXC4, BLK, PKDREJ, DAG1, MED31, SLC19A1, CNOT8, KLHL10, PHF20, MRGPRG, FNDC10,
BNIP3, SLC6A7, CRELD2, SH3RF3, LINC00165, ATE1, SYBU, SLCO5A1, EXOSC1, IL38, IFT56, MIR23AHG, ZNF775, GNL3, KRTAP1-1, CARD14, IL6, MAN2A1, KRABD3, H2BC26, HMMR, LAIR1, PDE7B, KANK1, RILPL2,
GTPBP3, KRT76, DPEP3, NEK8, ZNF280B, CCDC120, C2orf76, STK3, CA1, EFR3A, RSPH3, SLC22A24, PLAGL1, CHST5, UPK3BL1, FOLR1, TMT1A, LOC643201, FRAS1, DHX57, SMTNL2, CLPX, YY1, CTNNBL1, PPARA,
FYB2, GEMIN4, TMEM88, ENO4, CNOT12, LLGL2, C22orf31, TSPAN1, PDCD5, RIMS3, KATNAL1, MPZL3, PSTPIP2, NOX3, SIGLEC10, GOLGA6L9, PIGP, LONP1, STAU1, PGAM5, CFAP184, PLLP, PALM2AKAP2, SSU72, PACC1,
POLD4, RBMS3, PPEF2, OR12D2, ALX3, ZNF507, SIGLEC6, SARS1, GFI1, KTI12, SRPRB, ASPHD1, TEX44, ALG2, PHF23, DBF4B, TIPARP, CNOT4, CRYBA2, HIC2, SPATA46, MBD3L1, IL15RA, TUT1, NES,
HDX, GLS2, CRIP2, OTUD3, C19orf47, POLR2J4, DACH2, UBQLN4, FIBP, ZSWIM6, PPP2CB, COA1, DOCK3, RBM5, GFM2, CD68, DEGS1, PRSS58, SMS, NECAP1, RFC1, NSUN7, NGF, SLC4A1AP, DOCK1,
TNFRSF10C, KDM3B, NAPEPLD, CLDN18, ZNF738, ARL8A, AGFG2, NENF, HSPB9, HEMK2, PAOX, TAS1R3, NR4A1, BRSK2, PDZK1, RPL27A, GBA2, HAT1, C9orf40, ZNF605, MOG, VCL, ZBTB7A, ZNF70, KCTD19

Decreased expression (300):
EFNA2, NCAM2, DEFB125, SLC52A2, SYNJ1, HAO2, SLC6A9, RRN3P1, WDR86-AS1, SAMD10, FREM1, TRAPPC10, TRIM24, KLHL30, SHH, LOC91450, XKRX, COL25A1, NEURL4, METTL16, KREMEN1, CMPK1, RNF7, ABR, CAVIN2,
CST8, VAMP8, TBC1D22B, NEU4, KAT2B, FAM3D, ZNF264, ICA1L, SOX5, PLEKHH3, CMTM1, RBBP5, PAK2, ASB11, GABBR2, RADX, PBXIP1, USP20, SLC66A1LP, SKAP1, UBL7, COX6B2, ENHO, MSLN, RSBN1L,
LCOR, HOXB8, DDX25, PDE7A, LPCAT2, UBOX5, CDR2L, TMEM191B, SRFBP1, RPS6KC1, E2F4, LOC401317, EBI3, CFAP47, TIPIN, DSCR9, CMTM5, PLEKHM1P1, PCDHB19P, LOC729970, PPP1R12B, IGDCC3, NFE2L1, PRH1, ASAP2,
TMEM156, PEX5, MFNG, OR52L1, CDC45, TNNI1, INTS10, HLA-H, TTC29, PIGQ, DZIP1L, ARMCX2, ALDH1L2, AIG1, CDKL5, LOC100129361, RTN3, ACSM1, ARL2, VRK1, PLA1A, RAD51C, SERHL2, KLHL6, P2RY12,
CCNG1, TCEA3, FUCA1, CAPN5, CCDC97, AKT1S1, WDR11, NRM, OTUD5, RAMP1, C10orf53, PDGFRL, DUT, LOC440895, DDOST, FLOT1, CHDH, PPP1R8, HSPA2, CDC25C, GRIN3B, OSCP1, SDK1, SOWAHD, FOXQ1,
EEF1A1, HRAS, MTHFS, SNAI3, TMEM9B, SIRT7, SNURF, RALGAPA1, TMIGD1, ZPBP, PDIA6, LOC100130051, CCDC51, HEBP1, RAPGEF3, GCN1, ANG, DPM3, UBA7, ZNF81, CSH2, ADRA2B, ABLIM1, HESX1, FERD3L,
KIF17, UGT1A8, TTC34, VTCN1, RAD21, USF2, KRT33B, GRWD1, PCK2, PRNT, FANCD2, BET1L, CWH43, UCN2, UBE3D, MORF4L1, OR5L2, OSGEPL1, KCNS1, SLC22A1, PABPC4, WNK2, LYPLA2, COX7B2, RASIP1,
SLC35B1, KLRC3, ASF1B, FDCSP, HMCN1, NIPAL1, HPN, PIGZ, B3GAT1, TAS2R60, L2HGDH, FCGR1A, TGM5, CCR10, OR1C1, RNASEK, EIF4EBP1, PLS1, CFAP65, MTFR1, WFDC11, SDC2, HPGD, B4GALNT4, FBRS,
OR1G1, STAU2, PGAP2, BCAP31, GAGE1, C8orf34, SAMD4A, FAM185A, APOLD1, RER1, NPM1P7, DLEU2, CDK10, TCTN2, LOC440934, C10orf62, KBTBD13, PHACTR2, USP11, TTC9C, NPY6RP, DDN, TTLL4, CRB1, XYLT2,
MTF1, GOLGA1, ACTA1, LGI3, TNMD, MRPL46, PRR23A, UBA52, KRT34, FNTA, GP1BB, SLC1A4, KCNG1, SEPTIN11, LOC100505776, NDUFS2, PEX19, PGLYRP1, GNAO1-AS1, MPP4, WNT7A, CPNE3, LINC02210, SNRK, FN3K,
C2CD2L, LTBP2, EDEM3, PEMT, NDRG3, NR6A1, GMEB2, ATP23, BCCIP, CSHL1, ARHGEF15, LOC100129312, SLC16A5, CHAC2, ERICH6B, TMTC1, TOP6BL, SYT14, PRR15, BMP3, MKNK1, ZFAND6, HMGN2, LINGO3, SEC11A,
SCYL1, SLC25A21, PSG1, MLIP, LOXL3, YEATS2, ITPKC, PCBD2, CPSF7, SLC36A2, ARL11, LOC388210, PSAPL1, NDST2, DNAJB7, HK1, SPOUT1, CHPF, PIK3C3, PRR12, SEC14L3, AIP, ERCC6L2, SLC44A1, DHFR2

Study: GSE33267
Link: http://www.ncbi.nlm.nih.gov/geo/query/acc.cgi?acc=GSE33267
